Gene set: CPC006 A673 6H-BRD-K15563106-177.6
Species: Homo sapiens
Database: Enrichr library LINCS L1000 Chem Pert
Set type: genes differentially expressed after treatment with a drug or compound
Resource: https://clue.io/

Up-regulated or higher (61):
CALCRL, C5, DLG1, DHRS12, PYGL, CCL7, HLF, GREM2, CACYBP, ADH5, CCL25, CUL5, EDA, PSME3IP1, CLDN7, CRTC3, GYS1, DRAP1, HLTF, GNG3, CRY2, HSPH1, EIF1AX, GOLGA1, ANKRD49,
AAK1, BBS4, BBIP1, DNAH17, IL16, ANKRD12, APMAP, ARID1A, CALM1, GM2A, MMP1, MELK, BBLN, DICER1, ALPG, CDC14B, TOPBP1, WWOX, EP300, UTP14A, HACD3, CD81, PGRMC1, DPY19L4, CBLL1,
ASRGL1, RRP1B, ELL, DVL1, URI1, PSMB10, CASKIN2, CLN3, ARPC2, HADH, DR1

Down-regulated or lower (87):
ABR, ADAM22, APOOL, APPBP2, ATP8B4, BICD2, BRAP, CAD, CALU, CAMSAP2, CCDC30, CD68, CD8B, CDC16, CEBPB, CFAP68, COG7, COL5A1, COX7A2, CREBL2, CTSD, CTSE, CUL4B, CUL9, CXCR5,
CYLD, CYP2E1, DCAF6, DDR1, DIP2A, DNAJC7, EGFR, EIF5, ELAC2, ENOPH1, EPHA4, EVL, FAH, FKBP4, FUBP1, GATA3, GOLT1B, GPD2, H2AC8, HOXD10, HROB, IDS, IFNA14, IFT122, ILF2,
IMPG2, INO80D, ITSN1, IVD, KLHL21, LAMP5, LINC00652, LOX, MAU2, MPP3, NFX1, NMRK1, NMT1, NPR1, NPRL3, NR0B1, NTRK2, OXCT1, PHGDH, PKD1L1-AS1, PNLIPRP2, POU4F3, PPIL2, PPP1R7, PRPF18,
PRUNE1, PSME2, PWP1, RABEPK, RBKS, RFX5, RPN1, SEC63, SGF29, SH3BP5, TERF2IP, ZNF821
